Organism: Rattus norvegicus
Source: Enrichr library DrugMatrix
Set type: genes differentially expressed in rat or human cells and tissues after a compound
Resource: https://ntp.niehs.nih.gov/drugmatrix/

Up-regulated or higher (303):
A2m, Abat, Abcb11, Acaa1b, Acaa2, Acadl, Acads, Acadvl, Acat1, Acox1, Acsl4, Acsm2, Acta2, Adtrp, Auh, Ahcy, Ak2, Ak3, Akr1a1, Akr7a3, Akt2, Alad, Anp32a, Anpep, Aox1,
Apoa1, Apoa2, Apoa5, Apoe, Arf4, Arf5, Arl8b, As3mt, Asgr1, Asgr2, Atp5f1a, Atp5mf, Bsg, C3, C4bpb, Ca3, Cand1, Cbs, Ccl6, Cd74, Cdv3l1, Cebpa, Cela1, Cept1, Ces1e,
Cfl1, Chchd3, Chmp5, Chpt1, Cib2, Cldn3, Clta, Cltc, Copa, Cops6, Coq3, Cox5a, Cp, Cpt1a, Cpt2, Crot, Csad, Cth, Ctsc, Cxcl1, Cyb5a, Cycs, Cyp1a2, Cyp2c6, Cyp3a23-3a1,
Cyp4f6, Cyp51, Ddc, Decr1, Dhtkd1, Dnlz, Dohh, Dpys, Dram2, Dusp11, Dynll2, Ebpl, Eef2, Ehhadh, Eif4a1, Emc3, Enc1, Enpp2, Ephx1, Erlin1, Esd, Ethe1, Exosc5, Fabp1, Fads1,
Fah, Fam162a, Fbp1, Fcgrt, Fgb, Fgf9, Fkbp1a, Fmo5, Fndc3a, Foxa2, Fth1, Furin, Gadd45a, Gamt, Gars1, Gc, Gck, Gclm, Gjb1, Glrx3, Glul, Glyatl2, Gne, Grpel1, Gsr,
Gsta2, Gstm1, Gsta3, Hadh, Hadhb, Hao2, Havcr1, Herpud1, Hhex, Hmgcs1, Hnrnpk, Hp, Hpn, Hprt1, Hsd17b2, HSD3B, Hsd3b7, Hspa8, Hspe1, Hypk, Icam1, Il6r, Immt, Ipo7, Ivns1abp, Jade1,
Junb, Kdelr1, Kdelr2, Klkb1, Lamp2, Lamtor2, Lcat, Ldha, Ldhal1, LOC690768, Lrp11, Lrpprc, Lyplal1, Masp2, Mbl1, Mdh2, Mgmt, Mif, Mpc1, Mpst, Mrpl16, Mrpl17, Mrps30, Mtarc1, Mtss1,
Myadm, Myh9, Myo1b, Ndfip1, Ndufa5, Ndufb10, Ndufs2, Ndufs6, Net1, Cbfb, Ninj1, Nipsnap1, Nipsnap3a, Nlgn2, Nme1, Nme2, Npm1, Nqo1, Nr1i2, Pabir1, Pacc1, Park7, Pbld1, Pcbp1, Pemt,
Pfdn5, Pgcka1, Pgrmc1, Pigr, Pigu, Plbd2, Plekhb1, Plpp5, Pold4, Polg, Polg2, Pon2, Ppcs, Ppp2ca, Prdx1, Prelid1, Proc, Psma2, Psmb7, Psme1, Psme2, Rack1, Rad23b, Rbbp7, Rbis,
Rcl1, Rdh16, Rdh7, Retreg1, Retsat, RGD1564906, Rnasek, Rnf130, Rnls, Rpl10, Rpl12, Rpl23, Rpl39, Rpl6, Rps10, Rps15, Rps17, Rpsa, Rrbp1, Sdcbp, Sdf4, Sec23b, Selenbp1, Sephs1, Sephs2,
Serp1, Serpina10, Serpina11, Serpina3m, Serpina3n, Sft2d2, Slc10a1, Slc22a1, Slc25a20, Slc27a2, Slc2a2, Slc37a4, Slc38a3, Slc6a13, Snrnp25, Snx2, Sod1, Sod2, Sorbs1, Spp2, Sqor, Stard10, Stard7, Stat3, Sult1e1,
Sult2a1, Sypl1, Tarbp2, Tcea3, Tceal8, Tcp1, Timm13, Tm4sf4, Tmem150a, Tmem205, Tmem223, Tpt1, Tspan12, Tyrobp, Uba2, Ugdh, UGT1A6, Upb1, Uqcrc2, Usf2, Vmp1, Vps25, Vtn, Wbp1l, Xylb,
Ywhah, Zfp36

Down-regulated or lower (297):
Abcb6, Abcc6, Abtb2, Acly, Acsl1, Adh1c, Adhfe1, Adipor2, Agxt2, Akr1c14, Akr1d1, Alb, Aldh3a2, Amfr, Ammecr1l, Apoc1, Arhgef19, Arpc1a, Asic3, Tat, Atp5f1c, Atp5mc2, Atp5mc3, Atp5po, Baat,
Bag3, Banf1, Bckdhb, Bkgd, Bri3, Bud31, Bzw1, C17h6orf62-ps1, C18h18orf32, C1qc, Capn15, Cavin3, Ccdc126, Ccdc47, Cd14, Cd302, Cdc42, Cdc50a, Cdh17, Ces1c, CES5, Cfi, Cggbp1, Cideb, Cisd1,
Clp1, Clpx, Clu, Cmpk1, Cnot8, Coa5, Comt, Cope, Cops9, Copz1, Cpb2, Crem, Csrp1, Ctdsp1, Cul3, Cxcl12, Cxcl9, Cyp2a2, Cyp2c11, Cyp2c22, Cyp3a18, Cyp7a1, Dab2ip, Dapk1, Ddx6,
Depp1, Dexi, Dgat2, Dhrs1, Dmac1, Dnajc15, Dnajc3, Dpyd, Dusp2, Dusp3, Dynlt3, Ebp, Echdc2, Echs1, Eci3, Eef1b2, Egfr, Eif2s1, Eif2s2, Eif5, Faap24, Fasn, Fbxo7, Fbxw5, Fcna,
Fdft1, Fetub, Flna, G0s2, G6pc1, Gbe1, Gda, Gdi2, Ghdc, Gk, Gldc, Glod5, Gls2, Gnmt, Gnpnat1, Hacl1, Hal, Hbs1l, Helz2, Hmga2, Hmgn1, Hrg, Hsd17b6, Hspa5, Inhbe,
Inmt, Insig2, Ip6k1, Isca2, Itih3, Itm2c, Jagn1, Jun, Kcna2, Kctd6, Pnp, Kynu, Laptm4b, Ldhd, Lman1, LOC100125365, LOC120101643, LOC685548, Lrp1, Lrp6, Ltbp4, Mag, Manf, Map2k5, Marchf6,
Me1, Med1, Mgat3, Mgst1, Mogs, Mpnd, Mrpl15, Mrpl28, Mrpl52, Mrps11, Mrps5, Mrps7, Msmo1, Msrb1, Mtarc2, Mtch2, Mvk, Nap1l4, Naxe, Ndufb8, Nit1, Nme3, Nptxr, Nrep, Nsdhl,
Ntmt1, Oaf, Osgin1, P4hb, Pah, Papss2, Pccb, Pck1, Pdia3, Pdia4, Pecr, Pfdn1, Pgam1, Pgap6, Pgk1, Phb2, Phpt1, Pitpnb, Pklr, Plpp3, Pmvk, Pnrc1, Pon1, Popdc2, Ppa1,
Ppp1r3c, Ppp2r5e, Prdx4, Prodh1, Prodh2, Prph, Psma4, Psma5, Psma6, Psmb3, Psmd11, Pts, Pttg1ip, Puf60, Pxmp2, Rab17, Rab38, Rarres2, Rbp1, Rbpms2, Rcbtb2, Rdh11, RGD1309362, RGD1561181, RGD1565157,
Rhot1, Rmnd5a, Rnase4, Rnps1, Rpl32, Rpp14, Rps19, Rps20, Rps3a, S100a16, Sc5d, Scoc, Scp2, Sdc2, Sdhb, Sdhd, Secisbp2l, Selenop, Serpina3c, Serpind1, Serping1, Sert1, Slc19a2, Slc25a25, Slc25a30,
Slc34a2, Slc7a9, Slco2b1, Smagp, Smim14, Smpd1, Snw1, Snx3, Sparc, Sptbn1, Srd5a1, Ssx2ip, St3gal6, Stac3, Stap2, Stat2, SULT1C1, Sumo3, Tacr1, Tbca, Thada, Timm10, Tmed10, Tmed7, Tmem176a,
Tmem256, Tmem50a, Tmpo, Tprg1l, Trpm7, Tsc22d1, Tsku, Tst, Ttc1, Ttc13, Tubb4b, Txn1, Txnip, Uba3, Ube2b, Ube2l6, Ugp2, Uqcrh, Uso1, Vkorc1, Xpo7, Znrf1

Set: Methocarbamol-1125 mg/kg in CMC-Rat-Liver-1d
